Silenced gene: LMAN2L
Species: Homo sapiens
Database: CM4AI KOLF21J CRISPRi Gene Perturbation Atlas, Harmonizome

Up-regulated genes (193):
VWA7, POLR2B, MAMDC4, PCDHGA3, SIX2, RSPH4A, LIF, DEFB131B, MAP3K19, RGR, FGL1, PLA2G12B, RSPH1, CFAP97D1, PTGIR, B3GNT3, PITX3, CLCF1, CXCL16, RAB13, SMARCD1, IFNE, MAGEB3, ITGAM, PAPOLB,
LGALS2, ADRB3, AMH, VTN, SPATA31G1, RAPSN, RMDN3, NIPSNAP2, LTV1, EFNA1, ACSBG2, LDHC, EFCAB3, POU4F1, CLDN5, CD48, PCDHB1, IER5L, PABIR3, TTC22, SLC25A31, NPIPA3, GOLGA8M, HCST, ARMC12,
CD274, ISM2, KCNF1, PHF24, CPB2, UPK3B, GBX2, SYCP2, NHLH1, TM2D2, LVRN, ARSF, PABPC1L2B, NPPA, PVRIG, GOLGA6A, SHISA3, ALG1L2, GAPDHS, SEPTIN12, USP6, CSNK2A1, C2orf72, GPD1, CELF3,
TMEM217, CD79A, LYL1, POU3F3, OXER1, AMPD1, CARNS1, ZNF808, NWD1, RETNLB, CYTIP, C6orf118, CCL26, CCN5, TSNAXIP1, C5orf15, PDE7B, SPINT4, CTXN2, ATP1A4, TMEM240, AGTR1, C1QTNF7, HLA-DRB5, ZBTB7B,
TAF4, OR56A3, CALHM1, PNMA5, MRGPRX3, CIMIP5, MYF5, B3GNT8, DUSP29, RAMP1, COL17A1, IBSP, CSRP3, CYP2A6, C12orf71, USP7, GATA4, SPATA9, LY6L, DOK7, PRR18, PCDHB6, STX18, SOSTDC1, FKBP1C,
FOXG1, OPRK1, TMEM132E, KCND1, LPO, CREBRF, MLN, RGS8, FOSB, XKR3, DCTN2, KLHL41, LHX1, TDRD9, SCRT1, SPINK9, SLC34A2, DND1, SCGN, XPO1, MRLN, FCRLB, PSCA, OR4D1, PBOV1,
CORIN, PRRT1, HAT1, S100B, PTPRB, TCF20, CLEC1A, FOXJ1, GATA6, MINDY4B, KIF6, PI4K2A, GREP1, CHADL, LPA, FRG2C, DNAH8, OAT, SIAH3, GNGT2, GNAI3, SLC9A3, INHBB, VSX2, BRD3OS,
LRG1, HLX, KCNJ4, SIDT1, C11orf16, XKRX, ETV7, CEBPA, NLRP3, CLRN1, HSPB1, CYP3A43, TIGD3, TLR8, INSL6, CYP4A11, HNF1A, SDR9C7
